# MW-A1-2

Organism: Homo sapiens
Source: Enrichr library LINCS L1000 Chem Pert Consensus Sigs
Set type: genes differentially expressed after treatment with a drug or compound
Resource: https://maayanlab.cloud/sigcom-lincs/#/Download

Up-regulated or higher (242):
ACAT2, ACOT13, ACTA2, ACTC1, ACTN2, ADAT1, ADH1C, ADH5, ADO, ALDH5A1, ANK3, ANO1, ANXA10, ANXA6, AOC1, ARHGEF10, ASPN, ATP5F1D, ATP5ME, ATP8A1, ATXN1, BBOF1, BDH2, BHLHE41, CA2,
CAST, CBR3, CCL5, CD320, CD79A, CDC20, CDCA4, CENPU, CFD, CLCA1, CLIC3, CLIC5, COCH, COX7B, CPS1, CSRP2, CST7, CTSO, CTSW, CUX1, CXCL12, CYBA, CYP1B1, CYP4B1, DAPK1,
DAXX, DCAF16, DDX60, DIPK1A, DMXL2, DNAJC2, ECPAS, EFHD1, EIF4E, EIF5B, ELP5, ENOPH1, ENPP4, EPHA3, ESR1, FABP5, FECH, FIS1, FLT1, FNBP1, FPGS, FRYL, FXYD3, G3BP2, GCG,
GNAS, GOLGA8H, GPM6B, GREB1, GUCY1A1, GUSB, HBB, HERC5, HERC6, HEY1, HIGD1A, HMG20B, HMGB1, HMGB2, HMGCS2, HNRNPD, HOXB7, HOXC6, HSD17B6, HSPA2, ID1, ID3, IFI27, IFI44L, IFIT1,
IKZF1, IL15, IQGAP2, IRF7, ISG15, ITGA4, ITGB4, ITM2C, KRR1, KRT19, LAP3, LIPT1, LPAR1, LSM2, LY6E, MACF1, MAP9, MATN2, MBOAT2, MDK, MFAP3L, MFAP5, MNAT1, MRPL57, MRPS12,
MRPS2, MS4A12, MUC16, MUC5B, MX1, MXRA5, MYBL1, MYO5C, NAAA, NDUFC1, NEFH, NELL2, NPDC1, NPIPB3, NPY1R, NTRK2, NUDT11, NVL, OAS1, OLFM1, OTUD4, PAEP, PAK1IP1, PARM1, PBX3,
PDE9A, PDGFA, PDLIM3, PDLIM5, PGAM1, PLAC8, PLEK, PLEKHF2, PODXL, POGLUT1, POLR2I, POP7, POU2AF1, PPA2, PRR5L, PTCH1, PTGIS, PUF60, PXMP2, RAB21, RAB27A, RAD54B, RADX, RAMP1, RAP2C,
RAPGEF2, RBBP8, RBM26, RCAN1, RDH14, REEP1, RNASE1, RPP38, RPS4Y1, RPS6KA1, RREB1, RSAD2, RUNX3, S100P, SCGB2A1, SCGB2A2, SCUBE2, SDC2, SERTAD3, SH3BGR, SIDT1, SLAMF7, SLC26A3, SLC30A1, SLC39A4,
SLC75A1, SLF2, SMC1A, SORBS3, SORL1, SPON1, SPRY2, SQOR, SST, STAT4, STEAP3, TACC1, TARP, TENT5A, TENT5C, TFF1, TGFA, THY1, TIMM9, TMEM131, TNFAIP8, TNFRSF17, TNNC1, TPBG, TRIM14,
TYROBP, UBE2D3, UBE2G2, UBE3B, UCP2, UQCRQ, USP7, XAF1, XPNPEP1, ZBED1, ZBTB1, ZG16, ZMYM2, ZNF264, ZNF3, ZNF573, ZW10

Down-regulated or lower (245):
AAMDC, ABLIM1, ABLIM3, ACKR3, ACO1, ACSL4, ACTL6A, ADAM10, ADGRG6, ADM, AK4, AKR1B10, ALDH1A1, ANGPT1, APOA1, AREG, ATG101, ATP1A1, ATP6V1E1, B4GALT5, BAG3, BCL6, BEX1, BICC1, BNIP3,
BTG2, CALM3, CALR, CANT1, CAVIN2, CCL20, CD34, CD36, CD55, CD59, CDH1, CDH2, CEACAM6, CES1, CHRDL1, CLNS1A, CNN3, COL4A5, COL9A2, COL9A3, COPA, CORO2B, CPD, CPPED1, CRISP3,
CRYAB, CSRP1, CTSH, CX3CR1, CXCL1, CXCL8, CXCR2, DACH1, DCBLD2, DCHS1, DDIT4, DHX40, DLK1, DMBT1, DNAJA1, DNAJA3, DNAJB1, DRAM1, EFEMP1, EGFL6, EIF2AK3, EIF3D, ELOVL5, EMP1, ENC1,
EZR, FADS3, FMOD, FN1, FNDC3B, FOLR1, FOSB, FOSL2, FPR1, G3BP1, G6PD, GAB2, GABRE, GALNT14, GANAB, GASK1B, GDF15, GDI1, GLCE, GPC3, GRB7, GSTT1, HSPA1A, HSPA6, ICAM1,
IFI16, IFT20, IL1RN, IL32, IL6, ITGA5, JMJD6, JUP, KANK1, KCNJ15, KIT, KLK5, KRT81, LAMP2, LASP1, LCN2, LDOC1, LGALS2, LGR5, LOXL2, LRRC59, MAFF, MANSC1, MAOB, MCAM,
ME3, MGAM, MGP, MMP1, MMP14, MPZL2, MT1E, MT1G, MT1H, MT1HL1, MT1X, MTCL1, NAGK, NAV2, NDFIP1, NDP, NDRG1, NEDD9, NFATC4, NLRP3, NMU, NPEPL1, NRGN, NTS, NYNRIN,
OSBPL10, PACSIN2, PBXIP1, PDGFD, PDZK1IP1, PEA15, PFKFB3, PFKM, PHACTR2, PHLDA1, PI3, PICALM, PLEKHB1, PLOD1, PLOD2, PLSCR4, PMM2, PMP22, PPBP, PPFIA1, PPL, PPP1R15A, PRAME, PRKCD, PRSS3,
PTX3, PVALB, RAB7A, RAD23B, RBPMS, RFX5, RGS13, RIN2, RIPOR2, RND3, S100A12, S100A9, SCPEP1, SCRN1, SDC4, SERP1, SERPINA3, SERPINB1, SERPINB2, SERPINB3, SERPINE2, SERPINH1, SFRP1, SGK1, SH3GL2,
SLC2A3, SLC43A3, SMARCA2, SOX9, SQSTM1, SRPX2, SSR2, STC1, STEAP1, STK39, STX3, SYT11, TACSTD2, TAF15, TAL1, TBC1D4, TBX3, TCEAL2, TGFBR2, THRA, TLN1, TLR4, TM4SF1, TMEM14A, TNC,
TNFSF4, TNKS2, TOX3, TPD52L2, TSPAN13, TSPAN8, TTC17, TTF2, TUBA4A, TUBB2A, TUBB6, TUFT1, UBE2A, UCHL1, VAMP7, VNN1, VPS72, WLS, YIF1A, ZNF750
